Gene set: BRD-K95422706
Species: Homo sapiens
Database: Harmonizome dataset LINCS L1000 CMAP Chemical Perturbation Consensus Signatures
Set type: small molecule perturbation
Association: gene-small molecule associations by differential expression of gene following small molecule perturbation
Measurement: gene expression by L1000 assay

Increased expression (38):
CD2AP, PLAU, GRB7, MFAP5, ZDHHC6, TDRD3, RGS20, AXIN1, GYPC, OCA2, SLCO5A1, CD44, GALNT3, GOLGA4, HOXD13, BTG2, ESRP1, OLA1, CSHL1, AMZ2, FUT3, ESD, NSA2, CHGA, CHRNA3,
PPP4R4, CELP, PDGFRL, U2AF2, CARS2, MYO1D, ATF3, CCNI, CHCHD3, CLDN15, ZNF253, FMR1, ADGRB3

Decreased expression (52):
- TIMELESS (timeless circadian regulator)
- VASH1 (vasohibin 1)
- ARHGAP24 (Rho GTPase activating protein 24)
- PHKG2 (phosphorylase kinase catalytic subunit gamma 2)
- TLR4 (toll like receptor 4)
- SYNGR3 (synaptogyrin 3)
- DDX27 (DEAD-box helicase 27)
- TGFB3 (transforming growth factor beta 3)
- HS3ST3A1 (heparan sulfate-glucosamine 3-sulfotransferase 3A1)
- STAT5B (signal transducer and activator of transcription 5B)
- GASK1B (golgi associated kinase 1B)
- LILRB4 (leukocyte immunoglobulin like receptor B4)
- KIF2C (kinesin family member 2C)
- MAGEA12 (MAGE family member A12)
- CTAG2 (cancer/testis antigen 2)
- MAGEA3 (MAGE family member A3)
- LPIN2 (lipin 2)
- SLC16A7 (solute carrier family 16 member 7)
- ZBTB44 (zinc finger and BTB domain containing 44)
- MEF2C (myocyte enhancer factor 2C)
- TAL1 (TAL bHLH transcription factor 1, erythroid differentiation factor)
- TMBIM4 (transmembrane BAX inhibitor motif containing 4)
- GRAP (GRB2 related adaptor protein)
- CYBC1 (cytochrome b-245 chaperone 1)
- ZNF710 (zinc finger protein 710)
- PIK3CG (phosphatidylinositol-4,5-bisphosphate 3-kinase catalytic subunit gamma)
- FLI1 (Fli-1 proto-oncogene, ETS transcription factor)
- BCL2L11 (BCL2 like 11)
- NEFH (neurofilament heavy chain)
- EVI5 (ecotropic viral integration site 5)
- STARD8 (StAR related lipid transfer domain containing 8)
- BCAS1 (brain enriched myelin associated protein 1)
- DMC1 (DNA meiotic recombinase 1)
- ABCA6 (ATP binding cassette subfamily A member 6)
- RGP1 (RGP1 partner of RAB6A GEF complex)
- DIRAS3 (DIRAS family GTPase 3)
- SLC6A3 (solute carrier family 6 member 3)
- CD101 (CD101 molecule)
- CAVIN2 (caveolae associated protein 2)
- PTPRB (protein tyrosine phosphatase receptor type B)
- CIAPIN1 (cytokine induced apoptosis inhibitor 1)
- ST8SIA4 (ST8 alpha-N-acetyl-neuraminide alpha-2,8-sialyltransferase 4)
- CCDC86 (coiled-coil domain containing 86)
- MAGED2 (MAGE family member D2)
- NFATC4 (nuclear factor of activated T cells 4)
- MFSD11 (major facilitator superfamily domain containing 11)
- HAL (histidine ammonia-lyase)
- TMEM212 (transmembrane protein 212)
- UGT2B4 (UDP glucuronosyltransferase family 2 member B4)
- MSH6 (mutS homolog 6)
- ITGA1 (integrin subunit alpha 1)
- PTGDR2 (prostaglandin D2 receptor 2)
